# BTN2A1

Organism: Homo sapiens
Source: CM4AI KOLF21J CRISPRi Gene Perturbation Atlas, Harmonizome

Up-regulated genes (297):
DCAF12L1, GDF5, BTNL3, KCNG2, BCL7B, P2RY2, MRPL55, RTRAF, MIA2, SLCO2B1, OPTC, MIER2, CSTB, EPB41L3, EXTL1, MRPL36, CRYBA1, TOP1, PRMT8, TECR, ELAVL4, PPP2CB, SERPINB5, RAX, MUC6,
KIRREL2, MORN5, CHCT1, TPBG, SCNN1B, PAFAH1B3, GLUD2, CSRNP3, DBX2, MYH11, HNRNPA1, HNRNPAB, KCNA1, HPX, CTAGE4, SAMD9, TMEM45B, MDH2, LRRC31, PDAP1, FAM53B, GPANK1, SAPCD1, NAPSA, OCRL,
NPIPB9, ATP6V0B, SLC16A12, ISL1, RPS19BP1, CATSPERD, ATF1, GPR179, PHF24, GFAP, OVOL1, NPTN, H3C4, SNRPA, NDUFB5, LOXL4, COG8, SLC35G6, NANOS3, ARL2BP, CLDND1, PTGER1, EIF4A1, PKLR, SLC35E3,
TBL1X, ASCL5, HMX2, NYX, POU2AF1, SOSTDC1, HINT2, LRRC26, IL1R2, GCSAML, VIT, GOLGA6L10, PTX3, ZC3H11B, TMEM64, PRKAA1, TMEM139, BLTP2, SLC3A2, RBSN, DUSP9, DNAJC7, FOXF1, PRDX5, TLR8,
ERFL, UGT2B4, CHRNA6, PRDM12, COX8A, CHN2, FKBP1C, RPS15A, GALP, RPL12, MYH7B, STYXL2, HINT1, VAV1, CALR, ITSN1, KCNA7, CLRN2, CXCL6, H2BC12, SLC35H1, TCF21, PCDHA10, TDRD6, NCKAP1L,
CBFA2T3, ADPRHL1, MAMDC2, MYEOV, VCX3A, PPIA, HAX1, PLIN2, GIMAP4, TRIOBP, TNFRSF14, SMIM23, SECTM1, ODF2, DEFB134, CSAG3, LCN12, RP1, GML, FIBIN, RHCG, TERB1, IL4, NR4A3, TACO1,
SLC6A17, FAM9B, CTH, RAD17, ECH1, HNF1B, GORASP2, RRAD, GATA5, TMEM223, OR7D2, PAGE4, SLC25A23, TMEM238L, TBX22, TMEM38A, SQOR, DTHD1, MRM2, ARFGAP3, TRAP1, NR1I2, C9orf43, SULT4A1, SNRPN,
TEX101, C8orf90, SSTR1, MYBPC1, TNKS2, TNNI1, DLK1, SPINK9, CAMK2A, MS4A5, LDHB, GYPB, NGFR, CGB7, GMNC, SRPRB, SLC4A2, FGF23, GNRHR, RPL23A, OLFM4, WDFY4, FAM186B, DNAJB12, CD160,
AMBP, EVA1C, PAQR6, FBXO47, SHE, SCN9A, GPR132, RAN, PAX6, FEM1A, MAP3K7CL, C3orf80, BCKDHB, SYCP2, TMPRSS7, S100A11, DNAJC16, INPP5F, PBX2, TEKT5, STX11, GID8, PLEKHG3, SERPINB3, CALM1,
RNASE1, POLN, PPFIA3, ZNF837, ACSM1, OSTC, SFXN3, PPP1R3G, LYVE1, SNRNP200, SLC25A28, SERPINC1, MMP20, CRB2, TMEM275, ARPC2, PRR18, CPLANE2, CEACAM20, STMND1, TRIM10, OPRL1, MCHR1, CD63, FGF10,
HMX3, XKR7, DHRS7, GSC2, AKNAD1, CEP295NL, SLC22A16, DARS1, SLA, TPH1, DIO1, SCN2B, SPEGNB, EEF1D, FNDC7, MAG, TSPAN32, PRR4, LRRIQ3, PSMB2, LIPJ, HNRNPDL, MYOCOS, H4C14, RGCC,
C2orf66, POLR2A, CHRAC1, PRRT3, CBLN3, TMED9, LST1, ATP1A4, CXorf58, C11orf91, BTC, PLG, LEKR1, CST4, KRT23, OR9H1, OR2A2, STAM, ALDOB, PDE6A, ARL5C, SH2D6
